Perturbed factor: Neurod1 (DataSet_11_089)
Organism: Mus musculus
Source: KnockTF
Method: differential expression after knockdown or knockout of a transcription factor or cofactor; direction is not given

Most changed genes, in the source's order (200):
Neurod1 Ctsj Ddi1 Exph5 Lyzl1 Lpar3 Klk1b27 Usp44 Ccl22 Serpinb2 Pdha2 Crisp2 Resp18 1700012B07Rik Slc17a2 Sh2d4b Gykl1 Glipr1l1 Ces1c Misfa 4930480E11Rik Npy2r Ctsq Lep 1810006J02Rik
Alpk2 Tmem232 Ceacam13 1700108F19Rik Ntmt1 Lrrc63 1700030C10Rik BC048562 Map4k1 Liat1 4933424G06Rik Zc3h11d Iqcf5 Krtap6-7 4933430N04Rik 5430427M07Rik Gtsf1 Spmip3 Inhbc Nat1 Iqcf1 Drc2 Cyp3a16 Ssmem1 Neb
Pdcl2 Gstt4 Hsh2d Pabir3 4930447N08Rik Fhad1 4930552N02Rik Skint10 1700034J05Rik Pcdhb12 Cnksr1 Svs4 Gm7854 Tex56 4930565N06Rik Spmip9 Hrnr Zfp541 Pyroxd1 Scgb2b27 Tnp2 Cyb5rl 4930503E14Rik Fabp9 Spa17
Clrn1 Prm1 Eid3 Frat1 Has3 Lyz3 Or4e2 Alpk1 Hoxd11 Il12rb2 Cmtm2a Apol8 Ankrd55 Cimip6 Mrgprh Cyp2r1 Mtif3 1700022A22Rik Myoz3 Krtap22-2 1700012B09Rik 4930431P03Rik Zfp42 Il1rapl2 Hspa1l
Art4 Chrm3 1700120E14Rik Efcab6 Rnf151 Lrcol1 Krt36 Sval2 LOC100043315 Fabp2 4930578I06Rik Pnma3 Krtap13-21 1700071K01Rik Prss37 Spmip5 Gja10 Hoxc9 Slc26a5 Gas2l2 Lmcd1 Krtap4-7 Agap2 Tssk6 Prl7a2
Sapcd1 4933416E03Rik 4921531P14Rik Or52a5 4930417O22Rik Itgb1bp2 Tnni3 Rhox13 Sult3a1 Trim71 5330411J11Rik 3110099E03Rik Ccr8 Cst11 2300002M23Rik Havcr2 Tnfsf9 Klhl10 1700013G24Rik Tex16 AY074887 C9 1700020N01Rik Dcdc2c Adgb
Acot5 Dnmt3l Cyp11b1 Ssh3 Klf15 Saxo4 Mael Klhl33 Ttll8 Kcns1 P2ry6 Odf1 Fhl5 Hrh4 Bnipl Fam229b Scgb1a1 4930429F11Rik Riiad1 Krt73 Ccdc160 Timm8a2 2900057B20Rik Zbtb16 Snx32
Cst9 Psg16 Trpm8 Nup210l C8b 2310043L19Rik Actrt2 Sdsl Armc12 Fut7 Tssk2 Tmem67 Stat4 Fgf6 Onecut3 Fbxl13 G6pc1 Nkx3-1 Fam50b Fdxr 9530036O11Rik Spo11 Actrt1 Lrrc37 Efhb
